Gene set: BRD-K78122587_-666_MCF7_6.0_h_10.0_um
Species: Homo sapiens
Database: Harmonizome dataset LINCS L1000 CMAP Signatures of Differentially Expressed Genes for Small Molecules
Set type: small molecule perturbation
Association: gene-small molecule associations by differential expression of gene following small molecule perturbation
Measurement: gene expression by L1000 assay

Increased expression (69):
SLC2A6, DDIT4, IER3, NEAT1, TIPARP, VCAN, CHST2, AZGP1, SCGB1D2, MTSS1, MYBPC2, SLC38A2, GDF15, SLC1A4, DDIT3, TP63, LPIN1, LCK, MBNL2, WASF1, EVI2A, NELL2, TMEM45A, CCR2, SLC38A1,
PCK2, ALDH3A2, FKBP11, MME, S100A2, SLC7A7, HERPUD1, CAST, ARG2, SST, HSPA13, MAN1A1, LDLR, GULP1, SQLE, LEF1, QPCT, CCNG2, CALML3, SLC30A1, WARS1, INSIG1, CSTA, MKNK2, SLC7A11,
APOBEC3G, OSBPL10, SFN, DACH1, 1060P11.3, TSC22D3, G0S2, CLGN, DUSP4, CD46, NEB, SCD, ASNS, GJA1, SFRP4, CHAC1, MSMO1, ARL4C, HMGCS1

Decreased expression (20):
TCN1, S100P, CCDC85B, SPTBN1, RRS1, OXTR, TFPI, FAM107A, CDC25A, SLC27A2, NR2F2, SERPINA3, PPIF, MCOLN1, PFKP, TEX10, DMD, CEBPA, CLU, GPRC5A
